Organism: Homo sapiens
Source: Harmonizome dataset NIBR DRUG-seq U2OS MoA Box Gene Expression Profiles
Set type: drug perturbation
Association: gene-drug perturbation associations by differential expression of gene following drug perturbation
Measurement: gene expression by RNA-seq

Increased expression (35):
RPL36, RPLP1, RPL18, RPS19, COX6B1, RPL35, RPS10, COX8A, RPL29, ZNHIT1, RPLP2, TMSB10, UQCR10, HSD17B10, RPS27, MZT2B, RPL37, SERF2, RPS15, RPL15, RPL35A, TMEM258, VPS28, RPS26, C19orf33,
C12orf57, NDUFC2, MT1E, NDUFA3, RPL34, LAMTOR4, OST4, MRPL40, FES, LSM7

Decreased expression (2):
LRRC37B DCAF10

Gene set: BC-87-PJ84_10uM
Dose=10uM, Urapidil, alpha1-Adrenoceptor Antagonists targeting ADRA1B (Novartis, 5639)
Link: https://pubchem.ncbi.nlm.nih.gov/compound/5639
